CPC006 PC3 6H-px12-30.0
Homo sapiens, Enrichr library LINCS L1000 Chem Pert

Set type: genes differentially expressed after treatment with a drug or compound
Resource: https://clue.io/

Up-regulated or higher (49):
- EPOR (erythropoietin receptor)
- ZNF79 (zinc finger protein 79)
- GBE1 (1,4-alpha-glucan branching enzyme 1)
- CAPZA2 (capping actin protein of muscle Z-line subunit alpha 2)
- ALDOB (aldolase, fructose-bisphosphate B)
- NPEPL1 (aminopeptidase like 1)
- ASRGL1 (asparaginase and isoaspartyl peptidase 1)
- COL8A2 (collagen type VIII alpha 2 chain)
- REEP4 (receptor accessory protein 4)
- ADCK2 (aarF domain containing kinase 2)
- ANKRA2 (ankyrin repeat family A member 2)
- SLC27A3 (solute carrier family 27 member 3)
- WASHC3 (WASH complex subunit 3)
- AKR1C3 (aldo-keto reductase family 1 member C3)
- UBE2C (ubiquitin conjugating enzyme E2 C)
- AP2S1 (adaptor related protein complex 2 subunit sigma 1)
- RAD50 (RAD50 double strand break repair protein)
- ERLIN1 (ER lipid raft associated 1)
- FAM234B (family with sequence similarity 234 member B)
- ENTREP3 (endosomal transmembrane epsin interactor 3)
- PTK2B (protein tyrosine kinase 2 beta)
- ARHGAP12 (Rho GTPase activating protein 12)
- C2CD5 (C2 calcium dependent domain containing 5)
- CDH3 (cadherin 3)
- CEP76 (centrosomal protein 76)
- MNAT1 (MNAT1 component of CDK activating kinase)
- GMFB (glia maturation factor beta)
- SMC1A (structural maintenance of chromosomes 1A)
- ANP32A (acidic nuclear phosphoprotein 32 family member A)
- APOE (apolipoprotein E)
- AP1M2 (adaptor related protein complex 1 subunit mu 2)
- BAZ2A (bromodomain adjacent to zinc finger domain 2A)
- TNK2 (tyrosine kinase non receptor 2)
- GRIK1 (glutamate ionotropic receptor kainate type subunit 1)
- ABI2 (abl interactor 2)
- HSD17B11 (hydroxysteroid 17-beta dehydrogenase 11)
- ARHGAP28 (Rho GTPase activating protein 28)
- CAT (catalase)
- NOX4 (NADPH oxidase 4)
- CDC40 (cell division cycle 40)
- CDHR1 (cadherin related family member 1)
- UBQLN2 (ubiquilin 2)
- SMNDC1 (survival motor neuron domain containing 1)
- KLC2 (kinesin light chain 2)
- GAPDH (glyceraldehyde-3-phosphate dehydrogenase)
- INF2 (inverted formin 2)
- FASTKD5 (FASTK mitochondrial RNA regulator 5)
- LHX1 (LIM homeobox 1)
- ADH5 (alcohol dehydrogenase 5 (class III), chi polypeptide)

Down-regulated or lower (62):
- TFDP1 (transcription factor Dp-1)
- TMEM230 (transmembrane protein 230)
- P2RY2 (purinergic receptor P2Y2)
- STAT5B (signal transducer and activator of transcription 5B)
- WASF3 (WASP family member 3)
- CAMLG (calcium modulating ligand)
- GPR161 (G protein-coupled receptor 161)
- CNTLN (centlein)
- CAPN10 (calpain 10)
- FAM114A2 (family with sequence similarity 114 member A2)
- CHCHD7 (coiled-coil-helix-coiled-coil-helix domain containing 7)
- DAXX (death domain associated protein)
- DUSP3 (dual specificity phosphatase 3)
- AFF1 (ALF transcription elongation factor 1)
- MYO10 (myosin X)
- DIMT1 (DIM1 rRNA methyltransferase and ribosome maturation factor)
- ELF4 (E74 like ETS transcription factor 4)
- FEZ2 (fasciculation and elongation protein zeta 2)
- COL2A1 (collagen type II alpha 1 chain)
- CDH4 (cadherin 4)
- DNAJC6 (DnaJ heat shock protein family (Hsp40) member C6)
- H2BC8 (H2B clustered histone 8)
- BLNK (B cell linker)
- CRYZ (crystallin zeta)
- CDC14A (cell division cycle 14A)
- AMBN (ameloblastin)
- IQGAP1 (IQ motif containing GTPase activating protein 1)
- BLOC1S1 (biogenesis of lysosomal organelles complex 1 subunit 1)
- GPX1 (glutathione peroxidase 1)
- CD3E (CD3 epsilon subunit of T-cell receptor complex)
- RAB4A (RAB4A, member RAS oncogene family)
- NNT (nicotinamide nucleotide transhydrogenase)
- CYLD (CYLD lysine 63 deubiquitinase)
- HOXA6 (homeobox A6)
- PDE4DIP (phosphodiesterase 4D interacting protein)
- HPCAL4 (hippocalcin like 4)
- HESX1 (HESX homeobox 1)
- EFNA4 (ephrin A4)
- NPR2 (natriuretic peptide receptor 2)
- BRD4 (bromodomain containing 4)
- LSR (lipolysis stimulated lipoprotein receptor)
- AAK1 (AP2 associated kinase 1)
- DNASE2 (deoxyribonuclease 2, lysosomal)
- FAM53B (family with sequence similarity 53 member B)
- CCL5 (C-C motif chemokine ligand 5)
- IFT74 (intraflagellar transport 74)
- CACNB1 (calcium voltage-gated channel auxiliary subunit beta 1)
- CHN2 (chimerin 2)
- IL22RA1 (interleukin 22 receptor subunit alpha 1)
- GZMK (granzyme K)
- DEGS1 (delta 4-desaturase, sphingolipid 1)
- ELAVL1 (ELAV like RNA binding protein 1)
- EGFR (epidermal growth factor receptor)
- DTX2 (deltex E3 ubiquitin ligase 2)
- RADX (RPA1 related single stranded DNA binding protein, X-linked)
- PROS1 (protein S)
- COPB2 (coat protein complex I subunit beta 2)
- ADAR (adenosine deaminase RNA specific)
- CLPTM1 (CLPTM1 regulator of GABA type A receptor forward trafficking)
- BBIP1 (BBSome interacting protein 1)
- BLK (BLK proto-oncogene, Src family tyrosine kinase)
- PHKG2 (phosphorylase kinase catalytic subunit gamma 2)
